Set: Tiagabine
Species: Homo sapiens
Database: Harmonizome dataset DeepCoverMOA Drug Mechanisms of Action
Link: https://pubchem.ncbi.nlm.nih.gov/compound/60648
Set type: drug perturbation
Association: gene-small molecule associations by differential expression of gene following small molecule perturbation
Measurement: protein expression by mass spectrometry

High expression (99):
- PRKD3 (protein kinase D3)
- TIMM10B (translocase of inner mitochondrial membrane 10B)
- DIPK1B (divergent protein kinase domain 1B)
- ZNF302 (zinc finger protein 302)
- RPL34 (ribosomal protein L34)
- PIP4P2 (phosphatidylinositol-4,5-bisphosphate 4-phosphatase 2)
- ZBED8L (ZBED8 like)
- RPL37A (ribosomal protein L37a)
- PLEK (pleckstrin)
- SLC3A2 (solute carrier family 3 member 2)
- TINAGL1 (tubulointerstitial nephritis antigen like 1)
- MRPL57 (mitochondrial ribosomal protein L57)
- IMMP2L (inner mitochondrial membrane peptidase subunit 2)
- PKM (pyruvate kinase M1/2)
- CCNYL1 (cyclin Y like 1)
- KCTD17 (potassium channel tetramerization domain containing 17)
- YIF1B (Yip1 interacting factor homolog B, membrane trafficking protein)
- NLGN2 (neuroligin 2)
- ZNF444 (zinc finger protein 444)
- MID1IP1 (MID1 interacting protein 1)
- ARL16 (ARF like GTPase 16)
- PLEKHG3 (pleckstrin homology and RhoGEF domain containing G3)
- TTLL4 (tubulin tyrosine ligase like 4)
- IRX4 (iroquois homeobox 4)
- ZNF367 (zinc finger protein 367)
- CCDC15 (coiled-coil domain containing 15)
- POLR1D (RNA polymerase I and III subunit D)
- PSRC1 (proline and serine rich coiled-coil 1)
- GRAMD2B (GRAM domain containing 2B)
- NOVA1 (NOVA alternative splicing regulator 1)
- ZNF226 (zinc finger protein 226)
- TIGD1 (tigger transposable element derived 1)
- MIEN1 (migration and invasion enhancer 1)
- RNF26 (ring finger protein 26)
- TRMT112 (tRNA methyltransferase activator subunit 11-2)
- SELENOI (selenoprotein I)
- POLR2L (RNA polymerase II, I and III subunit L)
- TRIP6 (thyroid hormone receptor interactor 6)
- ATG101 (autophagy related 101)
- ZNF362 (zinc finger protein 362)
- RPL36 (ribosomal protein L36)
- DHRS3 (dehydrogenase/reductase 3)
- COQ10B (coenzyme Q10B)
- DMAC2 (distal membrane arm assembly component 2)
- PITPNM1 (phosphatidylinositol transfer protein membrane associated 1)
- MAZ (MYC associated zinc finger protein)
- CDR2 (cerebellar degeneration related protein 2)
- FBRSL1 (fibrosin like 1)
- MRPL51 (mitochondrial ribosomal protein L51)
- ANTKMT (adenine nucleotide translocase lysine methyltransferase)
- ELOB (elongin B)
- TSEN15 (tRNA splicing endonuclease subunit 15)
- GAMT (guanidinoacetate N-methyltransferase)
- PROSER3 (proline and serine rich 3)
- RPL26L1 (ribosomal protein L26 like 1)
- NHSL1 (NHS like 1)
- ZMYND19 (zinc finger MYND-type containing 19)
- TCEA3 (transcription elongation factor A3)
- RAB40C (RAB40C, member RAS oncogene family)
- HDAC1 (histone deacetylase 1)
- YBX3 (Y-box binding protein 3)
- DCAF5 (DDB1 and CUL4 associated factor 5)
- SUMO1 (small ubiquitin like modifier 1)
- ITGA7 (integrin subunit alpha 7)
- SDF2 (stromal cell derived factor 2)
- GATD1 (glutamine amidotransferase class 1 domain containing 1)
- ZNF449 (zinc finger protein 449)
- TJP1 (tight junction protein 1)
- KCTD12 (potassium channel tetramerization domain containing 12)
- FGFR4 (fibroblast growth factor receptor 4)
- SEH1L (SEH1 like nucleoporin)
- COMMD6 (COMM domain containing 6)
- UBE2D3 (ubiquitin conjugating enzyme E2 D3)
- NAPB (NSF attachment protein beta)
- CIAO2B (cytosolic iron-sulfur assembly component 2B)
- IFITM3 (interferon induced transmembrane protein 3)
- PNKD (PNKD metallo-beta-lactamase domain containing)
- ABTB3 (ankyrin repeat and BTB domain containing 3)
- ELOC (elongin C)
- MPDU1 (mannose-P-dolichol utilization defect 1)
- GLO1 (glyoxalase I)
- PBLD (phenazine biosynthesis like protein domain containing)
- ZKSCAN4 (zinc finger with KRAB and SCAN domains 4)
- PRPF4 (pre-mRNA splicing tri-snRNP complex factor PRPF4)
- MRPL34 (mitochondrial ribosomal protein L34)
- CDC42SE2 (CDC42 small effector 2)
- LSM1 (LSM1 homolog, mRNA degradation associated)
- MYNN (myoneurin)
- MBNL2 (muscleblind like splicing regulator 2)
- IAH1 (isoamyl acetate hydrolyzing esterase 1 (putative))
- HNRNPA1 (heterogeneous nuclear ribonucleoprotein A1)
- MAT1A (methionine adenosyltransferase 1A)
- MIEF1 (mitochondrial elongation factor 1)
- RCAN1 (regulator of calcineurin 1)
- FKBP4 (FKBP prolyl isomerase 4)
- MT-ATP6 (mitochondrially encoded ATP synthase 6)
- SATB1 (SATB homeobox 1)
- BOLA2 (bolA family member 2)
- ALG13 (ALG13 UDP-N-acetylglucosaminyltransferase subunit)

Low expression (98):
MLLT6, FAM135B, TSPAN3, CALM2, USB1, IL10RB, DRC4, TMEM41B, CD82, ZNF446, NDFIP1, ARMC7, CLCN3, HPCAL4, MED7, KDM4C, MED8, CNTN1, RMDN2, ZFP1, DNM1L, RFXAP, ABTB1, ZNF587, SPPL3,
RPL36A, GID8, CCDC85B, PPP1R2B, VGF, SRD5A3, CCNQ, TAPT1, CHCHD4, RNF126, PEX5, BORCS5, TCP11L1, CBR1, COL13A1, PHLDB3, CLTA, BCLAF3, ZNF564, PDGFC, LRRFIP1, IP6K2, SERINC5, PEX14, BAG3,
STMN2, SLC30A7, WDR25, LIMCH1, FBXW7, HMCN1, COPS4, FGFBP1, TTC17, SLC25A26, LENG9, ACTN3, ZNF445, GCSH, SYN2, TPM4, TMEM184C, COQ4, PTK6, USP19, TRAPPC6A, SERPINI1, CD2BP2, TMEM63A, ZNF714,
ATP5PF, ZC3H12A, MT1X, PAIP2, HSPA12B, GXYLT1, FUNDC2, COL14A1, ARHGAP44, TMSB10, COL6A3, COMMD2, UBE2NL, POFUT3, CALD1, RNF13, MT1F, NUCB1, COL7A1, GRHL1, LRFN3, DOLK, IKBKG
